Arid1A Arid1B Loss Hct116 GSE101966 1
Homo sapiens, Enrichr library RNAseq Automatic GEO Signatures Human

Study: GSE101966
Set type: genes differentially expressed between conditions of a GEO RNA-seq study

Up-regulated or higher (250):
RP11-124L9.1, SNAI1, PMS2P10, LVRN, ANKRD20A1, PRKCG, AS3MT, CTD-2124B8.2, TBCC, MAGEA2, ADGRG6, ZBTB9, USP42, ZNF324, USP32P2, KDM4D, NRARP, HAGHL, SLC9A9, RPL18AP3, RPL6P27, TNFSF18, MPG, DDX11L10, RPL7P1,
HMCN2, CYP27B1, CNTNAP3, SMIM11B, CTD-2545G14.7, RP11-305M3.2, SNX15, SCHIP1, VWDE, MRGPRF, LENG9, RP11-1280N14.3, CEP72, NSMCE4A, CCDC3, NUDT15, YDJC, LYRM7, ZNG1E, XIAP, GALNT5, TYSND1, ULK4P3, NKX2-8, TPH1,
AKAP12, OR7E38P, OXLD1, RPSAP48, MBD4, FASTKD3, SMIM10L2B, CLEC18C, FSCN3, SPINK9, ZNF653, RHCE, C19orf81, RP11-51F16.8, CR2, FAM86B1, C1QTNF3-AMACR, RPL3P4, DNAJC25, MKX, ZNF572, AC007318.5, ITPRID2, IL17D, USP46,
ZP3, HTR7, CTD-2021K4.1, C9orf43, NECTIN3, RP11-745O10.4, RP11-44M6.3, NRL, PIGBOS1, GOLGA8S, WASHC2EP, RPSA2, BCL2L2-PABPN1, IGDCC4, TGM1, ATP1B4, MCIDAS, DHFR2, SEPTIN5, TMEM191B, SAMD11, MRPS10, TMEM254, TRPM6, ACRBP,
SH3GL1P1, RPL23AP53, C7orf25, RP11-302B13.5, PRKACB, ANKS3, CTD-2192J16.17, CRPPA, RP11-577H5.5, RP11-20I23.1, DUXAP9, RP11-561B11.2, TMEM178A, CCDC80, RPL13AP7, ZNF397, ZIC5, CTB-63M22.1, CPNE9, ABHD14A-ACY1, RP11-1223D19.2, ANTKMT, RP11-326A19.5, GS1-124K5.2, RCE1,
CPNE7, GOLGA8H, E2F5, SLC25A34, RARRES2, ARRDC1, FAM187A, ATAD3C, AC145212.2, B4GALNT2, RP11-529K1.3, SPCS2P4, RAC1P2, AP1S3, PITX3, PADI4, SLC17A9, RP11-958N24.1, AL136097.1, NPIPB7, TLCD1, ZNF561, SOCS1, RP11-175P13.3, ZNF215,
EEF1A1P10, SUSD2, CSF3R, ZNF8-ERVK3-1, YAF2, GADD45GIP1, MORN3, STN1, TIGD7, DRAM1, PDE6B, HERC3, MSX1, ZFP62, MEF2B, C1orf210, LY6G5B, TSEN2, DLEU1, LPO, RP11-475I24.9, CTD-2192J16.20, PDCD2L, RBAK-RBAKDN, AGPAT5,
LIAS, BFSP1, CAMKK1, LCN12, GTF2H2, CLSTN2, SCG2, SCYL3, RP11-435F13.2, SAT1, ASPRV1, NR2F1, ZNF684, RP11-565P22.6, KRABD4, FBXW10, ADAMTS7P4, H2AC18, NKD2, MSANTD3-TMEFF1, DHRS4L2, GUF1, SLC43A2, ZNF658, OXCT2,
AC026348.1, CLDND1, AC096949.1, ABITRAM, MYRIP, UPK3BL1, DPH5, CTD-2554C21.2, CFL1P1, SMN2, PUS10, CTD-2207O23.10, SCN9A, ANKMY2, C1QBP, UPK3B, ZIC2, PNRC2, RGS16, AKR1C2, CTD-2311M21.2, RPUSD3, AC004813.1, LGR6, NCKAP1L,
GSTT2, GTF2H3, DCAF4, CCNB1IP1, HTR1B, C6orf120, SAMD13, ZNG1A, CLBA1, SHANK3, FAM110D, RP11-468E2.2, PGAM5, SLC71A3P, BCKDHA, DYRK4, ZSCAN32, ZNF343, PABIR2, SULT1A4, DFFA, ATP6AP1L, FABP5P7, MYH15, CD44

Down-regulated or lower (250):
ABCC9, AC009065.1, AC037459.4, AC073065.3, AC109486.1, ACTN4, ADD3, AFAP1, AFAP1L1, AFF1, AL031664.1, AL513122.2, ANO1, ANXA2P1, APOBEC3C, APOBEC3F, APOBEC3G, ARAP2, ARHGAP24, ARHGEF34P, ARID1B, ARL4D, ATP11A, ATP1B1, ATP2B4,
ATP2C2, BCL6, BCORL1, BCRP3, BLOC1S5-TXNDC5, BLTP3A, BRD10, BTBD8, BUB1B-PAK6, CABP7, CALHM5, CATSPERH, CD83, CDK6, CDKN3, CEMIP2, CFP, CGN, CHAD, CICP14, CLASP1, CLEC18A, CLU, COL13A1, COL4A4,
COL6A1, CRYBG2, CSPG4P11, CTC-281F24.5, CTC-360G5.8, CTC-429P9.4, CTC-435M10.3, CTD-2116N17.1, CTD-2132N18.3, CTSZ, CYP27C1, CYSLTR1, DAG1, DAMA-236L13.20, DCUN1D3, DDX11L1, DOCK9, DPYSL2, DYNC1H1, EFHD1, EIF1AXP1, ENDOD1, EPAS1, ETV2, FADS2,
FAM153CP, FAM171B, FAM78B, FAM90A2P, FAT1, FBN3, FGF13, FMC1-LUC7L2, FN1, FOXJ2, FOXQ1, FRY, GAPDHP62, GAS7, GLIPR1L2, GLIS3, GNG13, GNRHR2, GOLGA6L10, GP1BB, GRAMD1C, GREB1L, GYG2P1, H2AC19, H2BC12L,
H2BC6, HDAC4, HDAC9, HECTD4, HEG1, HIPK2, HIVEP3, HNRNPA1L3, HSPG2, HUWE1, IFFO1, IGF1R, IGF2R, IQCJ-SCHIP1, KATNIP, KCNE3, KIF16B, KIF21B, KLF9, KMT2A, KMT2D, LDLR, LIMS3, LOXL2, LYZ,
MACF1, MAGEA2B, MAMDC2, MAML2, MATN2, MDC1, MDK, MIA, MLANA, MMP14, MYH9, NACC2, NAP1L5, NBPF14, NEK10, NES, NHS, NKD1, NLRP4, NOVA2, NPC2, NPIPB5, NRIP2, NTN1, NTRK3,
OR7E14P, OSBPL10, PAX6, PCSK5, PCYOX1L, PDE5A, PEG10, PER3, PIK3AP1, PKD1P1, PLEKHA7, PLEKHH2, PLEKHS1, POC1B-GALNT4, PON2, POPDC1, POU6F2, PPFIBP1, PPT2-EGFL8, PRF1, PRORSD1P, PRSS22, PTGES3L-AARSD1, PTGFRN, PTPRJ,
PXDN, RAB3B, RASSF8, RNF149, RNF213, ROCK2, ROR1, RP11-108O10.8, RP11-111K18.1, RP11-123K3.4, RP11-1415C14.4, RP11-298I3.5, RP11-29H23.5, RP11-544O24.2, RP11-587D21.1, RP11-598P20.5, RP11-62J1.3, RP11-651P23.4, RP11-697E2.7, RP11-804M7.1, RP11-820K3.3, RP11-889L3.4, RP13-582O9.6, RP4-701O16.5, RPL12P38,
RPL7P9, RPS7P1, RUNX2, SAMD14, SAR1A, SAV1, SCARA3, SEMA6B, SERINC2, SHOX2, SHROOM3, SIK2, SIPA1L3, SLC10A5, SLC6A20, SMIM11, SNTB1, SNX21, SORBS1, SORL1, SPDYE2, SPMIP5, SPRY1, SPTBN1, SSH2,
STAC3, STIM1, STX11, SVBP, TBXAS1, TCN1, TGM2, TIMP2, TJP2, TMEM63A, TNS4, TREX2, TRIML2, TULP4, UTRN, VCAN, WDFY3, WNT7B, XYLT2, ZFHX2, ZMIZ1, ZNF292, ZNF592, ZNF658B, ZNF773
